Organism: Homo sapiens
Source: Harmonizome dataset Carcinogenome Chemical Perturbation Carcinogenicity Signatures
Set type: small molecule perturbation
Association: gene-small molecule perturbation associations by differential expression of gene following small molecule perturbation
Measurement: gene expression by L1000 assay

Increased expression (40):
KLHL21, SQOR, ZNF586, IGF2BP2, ABHD6, ACAA1, INPP4B, ZNF134, PPP1R13B, OLFML2B, LYRM1, RCN3, EIF5AL1, CDPF1, VWA1, IFITM1, HBA1, ZFP36, MIA, FXYD5, CDA, UNC13D, RGS2, MFAP2, FLNB,
PPM1F, GPX3, FIS1, URI1, DACT1, MAP2K5, MGMT, EIF6, NUTF2, WBP1L, POLD4, KCNE4, ZNF544, POLR2F, FN1

Decreased expression (48):
NPDC1 PCCB KIF14 S100A8 CYCS ARID4B DNAJA3 ACOT9 TXNDC9 NSDHL ANXA2 CLPX GDF15 COPS7A ERC2 BRINP2 HS2ST1 TIMELESS PSMB8 KCMF1 KCNN2 UNC50 MCM9 POLG2 RNFT2
CXCL14 NCAPH FBXO5 NEK4 KIF18A NEK2 ARHGAP11A MRPL35 ARHGEF26 IL12RB2 KNTC1 SMAP1 VBP1 MPHOSPH9 IL19 STARD7 ZBTB39 TRIM37 CCDC47 CA10 WARS2 GAD1 PLPPR4

Gene list: CRCGN017_MCF10A.WT.HP_24H:J23
pregnenolone 34.72 um perturbation at 24 h in MCF10A.WT.HP (Carcinogenome)
